Organism: Homo sapiens
Source: Enrichr library LINCS L1000 Chem Pert
Set type: genes differentially expressed after treatment with a drug or compound
Resource: https://clue.io/

Up-regulated or higher (30):
ANKRA2 CACNG4 CHRM5 CCDC144A CD55 MTERF3 IFNA2 HLF STK10 PLS1 DCUN1D4 TAF1D AASS ARHGEF3 KCNQ1 TUBB6 MSX1 MOG TANC2 BABAM2 PTPRF KDM4B ASMT P2RY13 CACNA1D
EHD1 ME2 CLDN8 ADH5 ECHS1

Down-regulated or lower (56):
- ACTB (actin beta)
- ADAMTS9 (ADAM metallopeptidase with thrombospondin type 1 motif 9)
- ADM (adrenomedullin)
- ADRB2 (adrenoceptor beta 2)
- AFM (afamin)
- ALX3 (ALX homeobox 3)
- API5 (apoptosis inhibitor 5)
- ATP5MJ (ATP synthase membrane subunit j)
- BCKDHB (branched chain keto acid dehydrogenase E1 subunit beta)
- BRCA2 (BRCA2 DNA repair associated)
- BTN3A1 (butyrophilin subfamily 3 member A1)
- C2CD2 (C2 calcium dependent domain containing 2)
- C6orf62 (chromosome 6 open reading frame 62)
- CD164 (CD164 molecule)
- CD86 (CD86 molecule)
- CDK10 (cyclin dependent kinase 10)
- CDKL5 (cyclin dependent kinase like 5)
- CES3 (carboxylesterase 3)
- CNOT4 (CCR4-NOT transcription complex subunit 4)
- COA1 (cytochrome c oxidase assembly factor 1)
- COPS8 (COP9 signalosome subunit 8)
- COX17 (cytochrome c oxidase copper chaperone COX17)
- CPNE3 (copine 3)
- CRYGC (crystallin gamma C)
- CTTN (cortactin)
- DAXX (death domain associated protein)
- DEGS1 (delta 4-desaturase, sphingolipid 1)
- DUSP3 (dual specificity phosphatase 3)
- EID1 (EP300 interacting inhibitor of differentiation 1)
- FERMT2 (FERM domain containing kindlin 2)
- FGFR2 (fibroblast growth factor receptor 2)
- GFI1B (growth factor independent 1B transcriptional repressor)
- GRK3 (G protein-coupled receptor kinase 3)
- H2BC5 (H2B clustered histone 5)
- ITGB5 (integrin subunit beta 5)
- KYAT3 (kynurenine aminotransferase 3)
- LSR (lipolysis stimulated lipoprotein receptor)
- MAPKAPK2 (MAPK activated protein kinase 2)
- MYL9 (myosin light chain 9)
- NALF2 (NALCN channel auxiliary factor 2)
- OXCT1 (3-oxoacid CoA-transferase 1)
- PHC1 (polyhomeotic homolog 1)
- PSME2 (proteasome activator subunit 2)
- RAI14 (retinoic acid induced 14)
- SPTAN1 (spectrin alpha, non-erythrocytic 1)
- STAT5B (signal transducer and activator of transcription 5B)
- TIMM17B (translocase of inner mitochondrial membrane 17B)
- TPD52L2 (TPD52 like 2)
- WASF3 (WASP family member 3)
- ZC2HC1C (zinc finger C2HC-type containing 1C)
- ZNF787 (zinc finger protein 787)
- ZNF79 (zinc finger protein 79)
- ZNF821 (zinc finger protein 821)
- ZNHIT2 (zinc finger HIT-type containing 2)
- ZNHIT3 (zinc finger HIT-type containing 3)
- ZNHIT6 (zinc finger HIT-type containing 6)

Set: CPC014 VCAP 24H-BRD-U32365159-10.0
